Set: CPC001 HA1E 24H-BRD-K94841585-10.0
Species: Homo sapiens
Database: Enrichr library LINCS L1000 Chem Pert
Set type: genes differentially expressed after treatment with a drug or compound
Resource: https://clue.io/

Up-regulated or higher (46):
NOP14-AS1, DYRK2, PPP1R14D, IMPG1, PLA2G2E, EHMT1, NPRL3, PLPBP, ELP4, NALF2, OPRM1, ATG3, CD81, CRYZ, EP300, DDX31, CACNB1, ETF1, CNPPD1, ADAP1, CLN3, HTT, CXCR5, TBC1D1, CLINT1,
CCL5, RPIA, CDC14A, NTRK2, DNAJC6, NRXN2, CARD8, ADAMTS2, ATP2B1, ABCE1, CASKIN2, SND1-IT1, ALG12, ARHGAP25, HTR1B, ASAP3, CUL5, FRS2, EDEM3, ANKRD12, CLASP2

Down-regulated or lower (37):
ABCA4, ADCY2, ADH5, ALDH6A1, ALMS1, APBB2, ARHGAP1, ASMT, ATP8B2, CAPN1, CBLL1, CCNC, CIAPIN1, CMAS, CYP2A6, CYP2E1, DFFB, DNAJC9, ERAL1, ERN1, ETHE1, FLJ42627, GABRR2, HDGFL3, IFT122,
INE1, ITGA8, KCNQ1, KLHL9, LMX1B, PTPRC, ZNF839, ZNF84, ZNF93, ZNHIT1, ZPBP, ZRSR2
